Gene list: CPC010 MCF7 24H-vorinostat-10.0
Species: Homo sapiens
Database: Enrichr library LINCS L1000 Chem Pert
Set type: genes differentially expressed after treatment with a drug or compound
Resource: https://clue.io/

Up-regulated or higher (255):
ABAT, ABCA5, ABCA6, ABCC3, ABCF3, ABCG4, ACADL, ACOX1, ACOX3, ADAM22, ADAM23, ADCYAP1, ADSL, AKAP1, AKR1C2, AKR7A2, ALAS1, ALDH1B1, ALDH3A2, ANGPTL2, ANKRA2, ANXA2, AP1G2, APBA1, APBB2,
APIP, APOE, APOOL, ARHGAP12, ARHGAP19, ARHGAP22, ARHGAP28, ARHGEF18, ARID1A, ARL4C, ASS1, ATP13A1, ATP5MJ, ATP6V0A2, ATP6V0E1, ATRX, ATXN2L, AURKA, BAIAP3, BAP1, BAX, BBIP1, BBX, BDH2, BEST2,
BHMT2, BICC1, BIN3, BIRC2, BNIP3, BRS3, BTG3, BTN2A2, C10orf95, C1orf35, C1QB, C2CD2L, CA12, CACNA1D, CACNA1F, CAPN1, CASQ2, CBX1, CCDC144A, CCHCR1, CCNA1, CCNA2, CCND2, CD164, CDK10,
CDKN2D, CEP68, CEP85, CFH, CHERP, CHIT1, CHRD, CLASP2, CLCN4, CLP1, CLU, CMPK1, CNKSR1, CNPPD1, COL1A1, COPS7B, COPS8, CPB2, CPN2, CPNE6, CREBL2, CREG1, CREM, CRH, CRISP1,
CRYGA, CRYGB, CRYGC, CS, CSPG4, CTAG2, CTBP1, CTNNA1, CTSS, CXCR6, CYP2A7, DCTD, DCUN1D4, DDR1, DDX52, DDX56, DERA, DGCR8, DHRS12, DICER1, DKK3, DMTN, DNAJC15, DNMT3L, DPH5,
DPM2, DPT, DPY19L2P2, DR1, DSG2, DST, DTL, DUSP22, DYRK2, ECEL1, EDEM3, EI24, EIF3A, ELK1, ELP4, EN2, ENDOU, ENSA, EPB41L1, EPHA3, EPS8L1, ETV2, FAM168B, FAS, FBXO24,
FOXO4, FRS2, FSHB, FSHR, FYN, GADD45A, GALR2, GHR, GK, GNAI2, GNAI3, GNAS, GOLGB1, GRK6, GRM1, GRN, GSC2, GSTM1, GTF2E2, GTF2F1, GTF2H3, GULP1, H2AX, HAB1, HBS1L,
HCG4B, HEG1, HIGD1B, HLA-F-AS1, HMGXB4, HSPH1, IDUA, IGF2R, IGFBP1, IGHM, IL1R1, INPP5D, IRS1, ITFG1, ITGB4, KAT2B, KAT8, KCNF1, KCNK10, KDM6A, LAMA1, LAMA3, LIG3, LINC00115, LST1,
MACROH2A1, MAP3K4, MARF1, MELK, MIA2, MPIG6B, MRPL12, NABP2, NFIB, NFKB2, NOP14-AS1, NOTCH1, NPAS2, NR2F6, OPCML, PACSIN3, PCDH1, PID1, PIN1P1, PKP3, PLS1, PLXND1, PMVK, PNP, PPIG,
PPP1R3D, PPP6R1, PRRC2A, PTGES, PTK2B, PTPN12, PTPRF, QTGAL, RAB3GAP2, RAB5A, RASA1, RMC1, RPS16, SLC17A7, SLC35F6, SMC1A, SNX6, SPP1, SRCAP, SYNGR3, TAF7L, TEDC2, TLR5, VCAM1, VWA7,
WASHC3, ZC3H7B, ZNF586, ZNF862, ZNF91

Down-regulated or lower (250):
AARS1, AARSD1, AASDHPPT, ABHD17A, ACTB, ACTN4, ACTR2, ACTR5, ACVR1B, ADAM5, ADCY1, ADCY2, ADD3, ADGRB1, ADGRE3, ADSL, AFF1, AGER, AGK, AIP, AKAP13, ALDH9A1, ALDOA, ALDOC, ALPK1,
AMD1, ANKHD1, ANKRD12, ANKRD27, AP1M2, APAF1, APOBEC3G, APPBP2, ARAP2, ARHGAP35, ARHGEF12, ARHGEF17, ARHGEF40, ARID4B, ARL1, ARL2BP, ARL6IP4, ARMC8, ARSB, ASAH1, ASB1, ASMT, ASNS, ATP2A3, ATP2C1,
ATP5MG, ATP6V1D, ATP8B4, ATP9A, ATRX, B3GALT1, BAHD1, BAZ2A, BBS10, BCL6, BICD2, BLCAP, BLK, BMP4, BMP7, BTN3A1, C2CD2, CABIN1, CACNG2, CAD, CALML3, CAMK2G, CAPN3, CAPZB, CASP10,
CCDC93, CCHCR1, CCNT2, CCZ1, CD207, CD24, CD244, CD3G, CD4, CD44, CD47, CD80, CD84, CDC16, CDH18, CDV3, CENPN, CES3, CGA, CHD3, CHD7, CIAO3, CIRBP, CLCA1, CLEC1B,
CLIC3, CLINT1, CLOCK, CLTB, CNOT7, COA1, COL4A3, COL5A1, COPS2, CROCC, CRYBB1, CRYZ, CSPG5, CTNND1, CTRL, CTSE, CXCL2, CYLD, DAXX, DBN1, DBP, DCAF7, DCAF8, DCAKD, DDX43,
DEGS1, DENND1C, DIMT1, DIPK2B, DNAJC4, DNASE1L1, DPP6, DSCC1, DSP, DUSP3, DUSP4, EBAG9, EBP, EED, EFCAB14, EIF2B1, EIF4G1, ELK4, ELMO1, EPB41L1, EPHA4, EVI2B, FBLN2, FBRS, FBXO11,
FERMT2, FGFR2, FKBP1A, FOXM1, FRMPD1, FUBP1, GABBR2, GABRG2, GABRR2, GAS2, GCNT1, GFI1B, GGCX, GLOD4, GLRX3, GNPAT, GPATCH3, GPR137, GPR161, GPR25, GPR65, GUCA2B, GUCY1A2, HADH, HCG4,
HEATR1, HINT1, HLA-DMA, HLA-DRA, HNRNPC, HR44, HUWE1, IKBKE, IL1A, ITSN2, JMJD6, JPT2, KBTBD2, KLF15, KLK8, KNG1, LAGE3, LINC01565, LPGAT1, MNAT1, MOG, MYL9, MYO1F, NENF, NPAS2,
NPRL3, NR3C1, NRIP3, NUDT21, NUP93, OXCT1, P2RY13, PCM1, PLK1, PLOD3, POLD4, POLR1HASP, POP4, PPP1CA, PSME2, RAB11B, RAC2, RBPMS, RFX5, SHB, SLC25A46, SLF2, SMNDC1, SOS2, STAT5B,
SYNE2, TAF6, TCERG1, TCF3, TIMM17B, TMCO1, TMPRSS3, TOP2A, TOX4, TRAPPC6A, TSPAN3, UBE3C, URI1, USP14, UTP25, VPS72, YRDC, ZC2HC1C, ZNF768, ZNF839, ZNF93, ZNHIT1, ZNRF4, ZPBP, ZRSR2
